Silenced gene: UBE2E3
Species: Homo sapiens
Database: CM4AI KOLF21J CRISPRi Gene Perturbation Atlas, Harmonizome

Up-regulated genes (224):
A3GALT2, ABCA4, ABCC1, ABCG1, ABCG5, ACVR1, ADAP1, ADGRF5, ALG10B, ANKHD1, ANXA2R, ARHGAP20, ARHGEF40, ARLN, ASCL3, ASIC3, B4GALNT2, BNC2, BRCC3, C18orf63, C5orf46, C8orf90, CACNA1I, CAPRIN2, CATSPERH,
CBY3, CCDC154, CCDC187, CCDC9B, CCNB3, CCR3, CD163, CD38, CDH17, CDSN, CFAP144, CFAP47, CFAP53, CFAP99, CFI, CHLSN, CHRNA6, CHRNB3, CIDEA, CIITA, CLCNKA, CNGB1, COL6A5, CSAG3, CSF3R,
CTSW, CTTN, CWH43, CXCR5, CYP4F12, DAPP1, DBH, DEFB135, DHH, DKK2, DLX4, DMP1, DMRTB1, DNAJC5G, DOCK11, EBF2, EDDM3A, EFCAB10, EFCC1, ERCC6L, FAM180B, FAM228A, FANCB, FGF16, FNDC3A,
FOSB, FOXR1, FRMPD1, FSIP2, GBP6, GCSAML, GDF10, GDF7, GOLGA6A, GOLGA8N, GPR35, GRB7, GTF2H5, GTF3C3, H3C13, HBA2, HCRTR1, HMX3, HTR1B, IGF2, IL1A, IQSEC3, JPH2, KCNE5, LANCL3,
LGALS12, LHX5, LIF, LIX1, LMX1A, LOC124903317, LOC124906010, LRRC38, LRRC63, LRRN1, LRRN4CL, LRRTM4, LY86, MAB21L1, MBLAC1, MC5R, MMEL1, MPEG1, MPND, MS4A13, MS4A14, MSMP, MSX1, MTNR1B, MTX3,
MUCL1, MYOM3, MYPN, NAA11, NDP, NDUFS1, NECTIN4, NEO1, NEU4, NLRP8, NOD1, NRN1, NSD3, OAS2, OAT, OR2A1, OR52E5, OR52P1, PANO1, PATE2, PCDHB6, PCDHGB5, PDE6A, PERM1, PHF24,
PIGQ, PITX1, PKNOX2, PLD5, PLPP4, PNLDC1, PODN, POMGNT1, PPP1CC, PPP5C, PRAG1, PTGS1, PTPRC, R3HDM4, RAB37, RHOQ, RORA, RPL3L, S100B, S100P, SAMD7, SBSN, SEMA3G, SESN1, SIX5,
SLC18A2, SLC22A10, SLC22A25, SLC25A24, SLC25A31, SLC2A5, SLC30A4, SLC37A3, SLC39A5, SLITRK1, SLX1A, SMIM13, SMYD3, SNAPIN, SPACA3, SPACA4, SPMIP10, SRCIN1, SRMS, SSMEM1, SST, ST18, SUPT20HL1, SYN3, SYNGR4,
SYT11, TAF7L, TC2N, TCF3, TCP11, TEF, TEX15, THSD7A, TMEM151A, TMEM271, TOMM70, TPRX1, TPSAB1, TRIM77, TSPAN1, TTC36, UPP1, WNT16, WRN, YJU2B, ZIC3, ZMYND15, ZMYND8, ZPLD1
